Organism: Homo sapiens
Source: ChEA3 benchmark signatures
Content: genes that go down after a single transcription factor is knocked out, knocked down or overexpressed (GEO study)

Genes (287):
A2ML1, ACTB, ACTG1, ACTR2, ACTR3, ADAMTS1, ADAR, ADK, AHNAK, AIDA, AMD1, AMOTL1, ANTXR2, ANXA1, ANXA2, ANXA3, ANXA8, AP2B1, APLP2, ARCN1, AREG, ARF4, ARHGAP29, ARHGEF12, ARPP19,
ASNS, ATF4, ATP13A3, BMAL2, BTBD7, BZW1, CAB39, CALM1, CALM2, CALR, CALU, CAMK2N1, CANX, CAP1, CAPZA1, CAPZA2, CAV2, CCNI, CD164, CD24, CD59, CD9, CDC27, CDCP1, CDK17,
CLIC4, CMTM6, CNBP, CNTN1, COG5, COL17A1, COPB1, CORO1C, COX7A2L, CPNE3, CSDE1, CSNK1A1, CTBP2, DAZAP2, DDX60, DHCR24, DIAPH1, DSC3, DUSP4, EEF1A1, EEF1A1P5, EHF, EI24, EIF1, EIF1AX,
EIF4G2, EIF5A, ELK3, ELL2, ERO1A, ESM1, ESRP1, FAM110C, FAT1, FDFT1, FDPS, FERMT1, FGFBP1, FLNA, FLNB, FST, FZR1, G0S2, G3BP1, G3BP2, GARS1, GFPT1, GJB2, GMFB, GNB1,
GNG12, GNPNAT1, H2AZ1, HACD2, HIGD1A, HIPK2, HLA-C, HMGB3, HMGCS1, HSPA5, IDI1, IFNGR2, IL1A, INHBA, INPP4B, INSIG1, IRF6, ITGA2, ITGB1, JAG1, KDELR2, KDM5B, KIF13A, KLK10, KRT14,
KRT15, KRT17, KRT19, KRT34, KRT5, KRT6A, KRT6B, LAMA4, LAMB3, LAMC2, LIMA1, LIN7C, LMAN1, LRRC8C, LYPLA1, MAOA, MAP4K4, MAPK6, MARCHF5, MAST4, MBOAT2, MCFD2, MCL1, MED13, MGST1,
MIB1, MMP1, MSMO1, MSN, MTCO1P12, MTHFD2, MTMR6, MTPN, MX1, MYL12B, MYL6, MYO10, MYO1D, NCKAP1, NDFIP2, NEDD4L, NR3C1, NRAS, NRIP1, NT5E, NUCKS1, NUP205, NUS1, OAS3, PAICS,
PALLD, PANK3, PCDHB16, PDIA3, PDIA6, PERP, PGD, PHLDA1, PKP1, PLAU, PLS3, PPIA, PPP2R2A, PPP4R1, PRDX1, PSAT1, PSMD2, PTGS2, PTHLH, PTPN11, PYGB, RAB12, RAB1A, RAB2A, RACK1,
RALA, RAN, RBM3, RNF217, RPL23A, RPL38, RPL4, RPL41, RPS14, RPS23, RPS23P8, RPS27A, RPS4X, RRAS2, RTN4, S100A2, S100A6, SACK1A, SAMHD1, SDC1, SEC61A1, SELENOT, SEMA3C, SEPTIN11, SEPTIN6,
SERPINB1, SERPINB2, SERPINB5, SERPINE1, SH3PXD2A, SLC22A5, SLC2A1, SLC44A1, SLC7A11, SLC7A5, SLFN5, SNX6, SPCS3, SPPL2A, SPTBN1, SPTLC2, SQOR, SRSF3, SSR3, STARD4, STAT1, STMN1, TAGLN2, TAOK1, TCEA1P2,
TFPI2, TFRC, TGFA, TGFBR1, THBS2, THRB, TIPARP, TJP2, TM9SF2, TMCC3, TMED5, TMED7, TMEM154, TMEM200A, TOR1AIP1, TOX4, TP63, TPD52, TPM4, TSPAN1, TSPAN14, TUBA1A, TUBA1B, TUBA1C, TUBB2A,
TUBB6, TWF1, TWSG1, TXNRD1, UBC, UHMK1, WASL, XPOT, YWHAQ, YWHAZ, ZBED2, ZNF185

Experiment: JUNB KD FORESKIN HUMAN GSE63079 RNASEQ DOWN
